BC-13-OQ01_1uM
Homo sapiens, Harmonizome dataset NIBR DRUG-seq U2OS MoA Box Gene Expression Profiles

Dose=1uM, Ispinesib, Kinesin-Like Spindle Protein KIF11 (KSP, Eg5) Inhibitors;Antimitotic Drugs targeting KIF11 (Novartis, 6851740)

Link: https://pubchem.ncbi.nlm.nih.gov/compound/6851740
Set type: drug perturbation
Association: gene-drug perturbation associations by differential expression of gene following drug perturbation
Measurement: gene expression by RNA-seq

Increased expression (237):
CDC20, MT2A, RPL32, TIMP1, HRNR, TGM2, KRT18, PFN1, TAGLN, UPP1, PDLIM4, TMBIM6, RHOC, SDC4, SNRPD2, SLC3A2, SMAGP, MT1E, RPS19BP1, BCL2A1, PSMB3, RPS2, PUF60, ADRM1, RANGAP1,
CCNB1, POLR3H, LINC02762, PSMB7, TIMM13, IMP4, VGF, RSL24D1, EIF6, ETV4, KIFC3, CD63, SH3BGRL3, KRTAP2-3, PHLDA2, MRPL12, ITGA3, PFDN2, MRPL52, PRELID1, RUVBL2, PPIF, COTL1, GSTP1, PTTG1,
KCNN4, ARFGAP1, PXDN, CLMB, NR4A2, SURF2, OAZ1, ATP6V0B, PHC2, EIF3G, DYNLL2, S100A6, NME1, EPHA2, SSR3, LBHD1, ACTG1, SPHK1, TIMM8B, ZNF593, OCIAD2, POTEF, CAPN15, DVL1, TXNL4A,
PPP1R14B, HSPA8, IRAK1, ARPC4-TTLL3, ZYX, EIF3K, TRIB3, MAP2K3, GSTO1, TRMT61A, SCYL1, FOXD1, NUDC, NOSIP, PSMD2, TUBB4B, AVPI1, MRPS26, MAPKAPK3, IMPDH2, RPL8, XAGE1A, PHB2, PUS1, KISS1,
NR4A3, NOP16, DMKN, TMEM147, MRPL13, EIF3H, CUTA, IL24, RPL31, PRMT1, ZMYND19, TMSB10, RPP21, GADD45GIP1, RPL35, RPL37, ELOB, PQBP1, UBB, CAVIN1, NECTIN2, EIF3C, CCL3, FAU, RANBP1,
CCT3, QSOX1, TROAP, MRPS2, IDH3G, MRTO4, WDR74, TEAD4, HSP90AB1, IL1A, CNN2, ITGB5, CANT1, RRP1B, SYTL3, ERCC1, BCL2L1, B4GALT2, EFHD2, PIMREG, SCO2, RACK1, DUSP5, PLOD3, AUP1,
NME1-NME2, EXOSC4, TPST1, RHOF, YWHAB, POLR1D, MRPS34, TIMM50, PSMB2, CLIC1, NEDD4L, NELFB, NDUFS8, HMGA1, UQCC3, DCXR, MAFF, EIF3D, UCK2, FOSL1, CCT5, PSMB6, UBA52, RPL28, SPCS1,
RNASE1, LAMTOR1, PLEC, CALM3, EBNA1BP2, PTPRF, CDKN3, LAS1L, RPL29, APRT, SNRPD3, E2F4, NOP10, EVA1A, FOSB, CLUH, SERTAD1, RAC2, DUSP7, AMPD2, SPNS1, PSMC5, EXTL3, SLC52A2, LSM7,
PIEZO1, LSM10, CKLF, PLAUR, S100A2, PTRH2, SH3GL1, CD151, MFSD2B, RNF181, TRMU, PIM3, RBM38, RPS15, NOP56, EEF1AKMT4, MDGA1, ORMDL2, TCP1, SMTN, CXCL8, PSMA7, ARHGAP22, MRPL41, ISG20,
PES1, STOML2, COPS6, FASTKD4, COX6A1, COMMD5, EIF4EBP1, KRT34, LTBR, EIF3B, RPL11, BLOC1S1

Decreased expression (205):
DHRS2, EDN2, TUBB, CPA4, RRM2, PCLAF, HSPA1A, CALM2, MAGED1, SMIM29, TMSB4X, UBE2C, JUND, GADD45B, JPT1, TPM1, SOX4, PLCXD1, BEX3, CLPTM1L, TRIR, GABARAP, BRK1, STMN1, SCD,
TOP2A, CENPM, ACKR3, MCM6, BMP4, CXCL14, PCLO, CLU, LOXL4, PTMA, MCM7, ERG28, DDIT4, VPS72, LAMA5, MFAP2, HNRNPDL, PDLIM1, ARL6IP1, MTHFD2, KPNA2, MCM3, ADGRD1, P4HA2, SERPINH1,
TPT1, KIF20B, C19orf81, WNT11, APOBEC3B, ADGRG1, FIS1, NAP1L1, C1orf198, TRIM16, IRS1, HAPLN1, MOV10, RHOBTB3, TMEM37, GINS2, MAGED4B, E2F1, NFIB, FOXS1, GSN, MELK, RMI2, CIRBP, FEN1,
RNF187, KHK, AHNAK2, EEF1A2, ARL4C, CNPY4, CDC25C, GSTM4, MAB21L4, CBX5, LMCD1, CARHSP1, NDUFS2, HNRNPD, FAM111A, MTA3, ASIC1, LRIG1, NOTCH3, DUT, ELAVL1, CLDN4, KCNK1, CRYAB, SMAD6,
SYNPO, AP1M2, IDH2, PLCD1, DPYSL3, PDXK, DVL2, GSDMD, PALLD, ASRGL1, HERC2, ABHD4, TMEM14A, A1BG, CBX4, ADD3, AKIP1, TUBA1C, ROGDI, MYH10, OLFML3, ZMIZ1, WDR76, MAGT1, CDCA3,
GPRC5A, MUSK, SEMA4C, CCNG2, KCTD20, MYL6, PFKL, NMT2, NONO, ID1, COL1A1, SUMO2, MARCKSL1, DPYSL2, CKS1B, CENPH, TP53I11, MCM5, SPARC, MXD3, SDC3, MICALL2, UCP2, RPS7, BLM,
CMTM6, RUSC1, LSM14B, ENO2, SSC4D, KANK2, CCDC12, KTN1, PEX11B, FXYD6-FXYD2, GTPBP3, CYB5A, PXMP2, SLC38A2, C4orf46, CDKN2D, PLCE1, CRTAP, TMEM106C, LFNG, CRIP2, TREX1, RCCD1, CDKN2C, GINS1,
CSDC2, SENP1, EDIL3, TMEM107, HSD17B4, PGRMC2, FOXRED2, CCNE1, ZMYM3, FSTL1, SLC12A7, YPEL1, ANKRD2, CCDC6, NUCKS1, FST, OSBPL10, KHDRBS1, ALOX5, ELFN2, TNS3, CRLF1, GINS4, RPS4X, NEDD9,
DCBLD1, SLC25A12, CNFN, TSEN34, TNNI3
